Set: Berberine (chloride hydrate)_HCT15
Species: Homo sapiens
Database: Harmonizome dataset Tahoe Therapeutics Tahoe 100M Perturbation Atlas
Description: Berberine (chloride hydrate) perturbation in HCT15 cell line (Tahoe Therapeutics)
Set type: drug perturbation
Association: gene-drug perturbation associations by differential expression of gene following drug perturbation
Measurement: gene expression by RNA-seq

Increased expression (100):
- HSP90B1 (heat shock protein 90 beta family member 1)
- CANX (calnexin)
- DSCAM (DS cell adhesion molecule)
- GOLGA4 (golgin A4)
- NPM1 (nucleophosmin 1)
- PRELID2 (PRELI domain containing 2)
- APLP2 (amyloid beta precursor like protein 2)
- AKAP9 (A-kinase anchoring protein 9)
- GBE1 (1,4-alpha-glucan branching enzyme 1)
- P4HB (prolyl 4-hydroxylase subunit beta)
- ZNF638 (zinc finger protein 638)
- MORF4L2 (mortality factor 4 like 2)
- PCBP2 (poly(rC) binding protein 2)
- HSP90AB1 (heat shock protein 90 alpha family class B member 1)
- TMTC2 (transmembrane O-mannosyltransferase targeting cadherins 2)
- PDIA3 (protein disulfide isomerase family A member 3)
- SLC38A2 (solute carrier family 38 member 2)
- P4HA1 (prolyl 4-hydroxylase subunit alpha 1)
- GOLGB1 (golgin B1)
- TTC3 (tetratricopeptide repeat domain 3)
- MON2 (MON2 regulator of endosome-to-Golgi trafficking)
- KDM4C (lysine demethylase 4C)
- N4BP2L2 (NEDD4 binding protein 2 like 2)
- ZSWIM6 (zinc finger SWIM-type containing 6)
- HSPA5 (heat shock protein family A (Hsp70) member 5)
- PLOD2 (procollagen-lysine,2-oxoglutarate 5-dioxygenase 2)
- INTS6 (integrator complex subunit 6)
- ATF4 (activating transcription factor 4)
- EZR (ezrin)
- LUC7L3 (LUC7 like 3 pre-mRNA splicing factor)
- VMP1 (vacuole membrane protein 1)
- PDIA4 (protein disulfide isomerase family A member 4)
- TXNRD1 (thioredoxin reductase 1)
- POTEF (POTE ankyrin domain family member F)
- UACA (uveal autoantigen with coiled-coil domains and ankyrin repeats)
- SQSTM1 (sequestosome 1)
- PABPC1 (poly(A) binding protein cytoplasmic 1)
- GFPT1 (glutamine--fructose-6-phosphate transaminase 1)
- EIF1 (eukaryotic translation initiation factor 1)
- NUCB2 (nucleobindin 2)
- CALM2 (calmodulin 2)
- COG6 (component of oligomeric golgi complex 6)
- NKTR (natural killer cell triggering receptor)
- CDK19 (cyclin dependent kinase 19)
- ZCCHC7 (zinc finger CCHC-type containing 7)
- MBD5 (methyl-CpG binding domain protein 5)
- FNDC3B (fibronectin type III domain containing 3B)
- USP9Y (ubiquitin specific peptidase 9 Y-linked)
- PTBP3 (polypyrimidine tract binding protein 3)
- SUCO (SUN domain containing ossification factor)
- PDE4D (phosphodiesterase 4D)
- PICALM (phosphatidylinositol binding clathrin assembly protein)
- PDXDC1 (pyridoxal dependent decarboxylase domain containing 1)
- CSNK1A1 (casein kinase 1 alpha 1)
- TMF1 (TATA element modulatory factor 1)
- ANKHD1 (ankyrin repeat and KH domain containing 1)
- TFG (trafficking from ER to golgi regulator)
- BPTF (bromodomain PHD finger transcription factor)
- ERC1 (ELKS/RAB6-interacting/CAST family member 1)
- PNISR (PNN interacting serine and arginine rich protein)
- YBX1 (Y-box binding protein 1)
- SMC4 (structural maintenance of chromosomes 4)
- UFM1 (ubiquitin fold modifier 1)
- JMJD1C (jumonji domain containing 1C)
- RPL11 (ribosomal protein L11)
- NAP1L1 (nucleosome assembly protein 1 like 1)
- RABGEF1 (RAB guanine nucleotide exchange factor 1)
- C6orf62 (chromosome 6 open reading frame 62)
- MINDY2 (MINDY lysine 48 deubiquitinase 2)
- ITPR2 (inositol 1,4,5-trisphosphate receptor type 2)
- COG5 (component of oligomeric golgi complex 5)
- CTNNA1 (catenin alpha 1)
- ASPH (aspartate beta-hydroxylase)
- SOS1 (SOS Ras/Rac guanine nucleotide exchange factor 1)
- SRP54 (signal recognition particle 54)
- BBS9 (Bardet-Biedl syndrome 9)
- BRAF (B-Raf proto-oncogene, serine/threonine kinase)
- USO1 (USO1 vesicle transport factor)
- ANKRD12 (ankyrin repeat domain 12)
- USP53 (ubiquitin specific peptidase 53)
- HIVEP2 (HIVEP zinc finger 2)
- RSRP1 (arginine and serine rich protein 1)
- TAOK3 (TAO kinase 3)
- VIM (vimentin)
- JUN (Jun proto-oncogene, AP-1 transcription factor subunit)
- ARID4B (AT-rich interaction domain 4B)
- BBX (BBX high mobility group box domain containing)
- USP37 (ubiquitin specific peptidase 37)
- ARIH1 (ariadne RBR E3 ubiquitin protein ligase 1)
- OGA (O-GlcNAcase)
- JARID2 (jumonji and AT-rich interaction domain containing 2)
- RPS14 (ribosomal protein S14)
- BRD2 (bromodomain containing 2)
- PPP1R15A (protein phosphatase 1 regulatory subunit 15A)
- MTHFD2 (methylenetetrahydrofolate dehydrogenase (NADP+ dependent) 2, methenyltetrahydrofolate cyclohydrolase)
- INSIG2 (insulin induced gene 2)
- HERC4 (HECT and RLD domain containing E3 ubiquitin protein ligase 4)
- ALCAM (activated leukocyte cell adhesion molecule)
- FGD4 (FYVE, RhoGEF and PH domain containing 4)
- DARS1 (aspartyl-tRNA synthetase 1)

Decreased expression (100):
- FAT1 (FAT atypical cadherin 1)
- NDRG1 (N-myc downstream regulated 1)
- TPT1 (tumor protein, translationally-controlled 1)
- GAPDH (glyceraldehyde-3-phosphate dehydrogenase)
- AHNAK (AHNAK nucleoprotein)
- PTMA (prothymosin alpha)
- HSP90AA1 (heat shock protein 90 alpha family class A member 1)
- TPM4 (tropomyosin 4)
- WWOX (WW domain containing oxidoreductase)
- TBC1D22A (TBC1 domain family member 22A)
- KRT18 (keratin 18)
- LOC112694756 (uncharaterized LOC112694756)
- PLEC (plectin)
- YWHAZ (tyrosine 3-monooxygenase/tryptophan 5-monooxygenase activation protein zeta)
- FHIT (fragile histidine triad diadenosine triphosphatase)
- CCND1 (cyclin D1)
- SH3BP4 (SH3 domain binding protein 4)
- RPL4 (ribosomal protein L4)
- CACNB4 (calcium voltage-gated channel auxiliary subunit beta 4)
- DCBLD2 (discoidin, CUB and LCCL domain containing 2)
- HLA-B (major histocompatibility complex, class I, B)
- YWHAE (tyrosine 3-monooxygenase/tryptophan 5-monooxygenase activation protein epsilon)
- CDCP1 (CUB domain containing protein 1)
- SLC25A37 (solute carrier family 25 member 37)
- RPS27A (ribosomal protein S27a)
- SETD5 (SET domain containing 5)
- PAQR5 (progestin and adipoQ receptor family member 5)
- PFKFB3 (6-phosphofructo-2-kinase/fructose-2,6-biphosphatase 3)
- ITGB4 (integrin subunit beta 4)
- KRT19 (keratin 19)
- APBB2 (amyloid beta precursor protein binding family B member 2)
- HLA-A (major histocompatibility complex, class I, A)
- VDAC1 (voltage dependent anion channel 1)
- PHLDA1 (pleckstrin homology like domain family A member 1)
- ARL6IP1 (ARL6 interacting reticulophagy regulator 1)
- SBF2 (SET binding factor 2)
- HMGA1 (high mobility group AT-hook 1)
- SLC2A1 (solute carrier family 2 member 1)
- SCD (stearoyl-CoA desaturase)
- PDS5A (PDS5 cohesin associated factor A)
- FRAS1 (Fraser extracellular matrix complex subunit 1)
- PA2G4 (proliferation-associated 2G4)
- DDX5 (DEAD-box helicase 5)
- UBE2E2 (ubiquitin conjugating enzyme E2 E2)
- TMEM51 (transmembrane protein 51)
- PAN3 (poly(A) specific ribonuclease subunit PAN3)
- NFAT5 (nuclear factor of activated T cells 5)
- TCF20 (transcription factor 20)
- ANXA3 (annexin A3)
- RPS16 (ribosomal protein S16)
- FRMD5 (FERM domain containing 5)
- UBC (ubiquitin C)
- PKM (pyruvate kinase M1/2)
- TNS4 (tensin 4)
- CUX1 (cut like homeobox 1)
- APP (amyloid beta precursor protein)
- DIAPH2 (diaphanous related formin 2)
- NQO1 (NAD(P)H quinone dehydrogenase 1)
- LPP (LIM domain containing preferred translocation partner in lipoma)
- PATJ (PATJ crumbs cell polarity complex component)
- IFITM3 (interferon induced transmembrane protein 3)
- KRT8 (keratin 8)
- LARP1 (La ribonucleoprotein 1, translational regulator)
- EEF1A1 (eukaryotic translation elongation factor 1 alpha 1)
- IGFBP4 (insulin like growth factor binding protein 4)
- RPL38 (ribosomal protein L38)
- NAA50 (N-alpha-acetyltransferase 50, NatE catalytic subunit)
- PRRC2A (proline rich coiled-coil 2A)
- YEATS2 (YEATS domain containing 2)
- TMEM123 (transmembrane protein 123)
- TANC2 (tetratricopeptide repeat, ankyrin repeat and coiled-coil containing 2)
- EREG (epiregulin)
- SLC38A1 (solute carrier family 38 member 1)
- ARFGEF3 (ARFGEF family member 3)
- MXI1 (MAX interactor 1, dimerization protein)
- VPS54 (VPS54 subunit of GARP complex)
- KDM4B (lysine demethylase 4B)
- CBFB (core-binding factor subunit beta)
- NSD2 (nuclear receptor binding SET domain protein 2)
- SYNCRIP (synaptotagmin binding cytoplasmic RNA interacting protein)
- RICTOR (RPTOR independent companion of MTOR complex 2)
- DDX56 (DEAD-box helicase 56)
- RPL35 (ribosomal protein L35)
- EIF4G1 (eukaryotic translation initiation factor 4 gamma 1)
- SPATS2L (spermatogenesis associated serine rich 2 like)
- ZNF33A (zinc finger protein 33A)
- RHOBTB3 (Rho related BTB domain containing 3)
- PHLDB2 (pleckstrin homology like domain family B member 2)
- AFF4 (ALF transcription elongation factor 4)
- SYNE2 (spectrin repeat containing nuclear envelope protein 2)
- SERPINB1 (serpin family B member 1)
- PALD1 (phosphatase domain containing paladin 1)
- BACE2 (beta-secretase 2)
- MARCHF6 (membrane associated ring-CH-type finger 6)
- ACTN4 (actinin alpha 4)
- HSPD1 (heat shock protein family D (Hsp60) member 1)
- ZNF609 (zinc finger protein 609)
- HMGA2 (high mobility group AT-hook 2)
- FBL (fibrillarin rRNA 2'-O-methyltransferase)
- FOSL1 (FOS like 1, AP-1 transcription factor subunit)
